Filgotinib_A-172
Homo sapiens, Harmonizome dataset Tahoe Therapeutics Tahoe 100M Perturbation Atlas

Filgotinib perturbation in A-172 cell line (Tahoe Therapeutics)

Set type: drug perturbation
Association: gene-drug perturbation associations by differential expression of gene following drug perturbation
Measurement: gene expression by RNA-seq

Increased expression (100):
AKAP12, COL8A1, CDH13, SPARC, ABCA1, TRIO, NAV1, DST, CACNA2D3, AHNAK, SLC39A11, KCNQ5, COL5A1, ADAMTS6, IFIT2, ZC3HAV1, MAP1B, MACF1, EGFR, GBE1, MAP4K4, FNDC3B, SEMA5A, ABI3BP, POTEF,
MYOF, HDAC9, IMMP2L, IGFBP3, PDE4D, VCL, PBX3, TFPI, MYH9, HNRNPA2B1, PTPN14, SP3, DCLK2, EFNA5, SPTBN1, PRELID2, ASPH, TENM3, UAP1, MSN, ADAM9, PLOD2, RUNX1, MCL1, FN1,
SPTAN1, IFIT3, CRIM1, PKM, TEAD1, ITPRID2, FLNA, HSP90AA1, HSP90AB1, RTN4, ABL2, KLF7, CANX, SORBS2, RPS6KA2, CENPF, ANKRD11, XKR6, SEMA3C, LRRFIP1, NEK7, LIMCH1, KCNMA1, GLS2, DLG1,
DSPP, ZMIZ1, ERRFI1, CYTH3, FNDC3A, SLC8A1, LHFPL6, ADARB1, LDHA, SPDL1, TPM3, SDK1, CDK6, NCOR2, IPO9, MED13L, LAMC1, COPA, CUX1, ITGB1, RABGEF1, MSI2, RBMS3, L1CAM, FSTL1

Decreased expression (100):
TMSB10, MT2A, VIM, GAPDH, HLA-B, NDRG1, B2M, PTMA, S100A6, LOX, IFITM3, CSTB, PLAT, HSPA5, IFITM1, HLA-C, EIF1, HLA-E, FTH1, S100A10, UBC, TPT1, SLC25A37, MX2, CD99,
THBS2, SQSTM1, NAP1L1, MT1X, GPC6, ARL6IP1, FTL, RPL12, TMSB4X, FBXL7, IFI6, RPS19, EIF2AK2, MARCKS, STC1, LMNA, TM4SF1, RPS24, RPL28, RPS3, RPL23, HLA-A, CAVIN1, RPLP2, LOC112694756,
RPL35A, COL3A1, SLC38A1, RPL34, COL1A2, RPL36, HSP90B1, HIP1, GNAS, STAT1, RPL26, RPL37A, RPS8, RPS27A, RPS6, HSPB1, MTSS1, H3-3B, RHOBTB3, WDFY1, IFI16, CALM1, TMOD1, RPL19, LGALS1,
SEC61G, S100A11, SP100, GOLGA4, RPL32, AGPAT3, RACK1, PLSCR1, RPS15, CALM2, MPZL1, RPL35, S100A9, EPAS1, RPS12, ZEB1, BSG, NPEPPS, RPS11, RPLP1, WSB1, S100A4, RPL7A, RPS27, BHLHE40
